ZNF589 SIRNA MCF7 HUMAN GSE79586 RNASEQ UP
Homo sapiens, ChEA3 benchmark signatures

Content: genes that go up after a single transcription factor is knocked out, knocked down or overexpressed (GEO study)

Genes (419):
ATP2A3, ARF1, ATXN7L3B, EIF5A, SERINC1, PSMD12, MSMO1, PRELID3B, SLC12A2, SERPINA3, TMTC3, RPN1, TENT5C, TLK2, IER3, HSPB1, TIMP3, NEU1, TFG, H4C15, STAT2, MCL1, PPDPF, ABCD1, SSR3,
TENT5A, APPBP2, RNF213, DCAF7, SERF2, AAGAB, ARHGDIA, SPTSSA, COX8A, APOL2, DSP, SLC7A5, CD24, H2AJ, UBA52, DUSP16, ETFA, FLNB, SLC1A5, SAMD9, CLSTN1, IFIT5, MESD, ATP6V0E1, IFI30,
HNRNPF, SURF4, CALR, CCT5, BZW2, CTSL, FZR1, DDX21, P4HB, CFL1, OGFR, PPIB, MYH7B, IFI6, IFI35, H3-3B, SLC39A6, H2BC12, KRT80, PTPRK, OAS2, HLA-C, SND1, CLU, FTH1,
ABCA12, XBP1P1, ENSA, MAPRE1, EIF4G1, DNAJB1, SULF2, PFKP, ARF6, SEC61A1, PFN1, WARS1, IGF1R, SPOPL, TMOD3, RPL36, SSR2, H2BC5, H1-2, BHLHE40, SPINT2, CMTR1, CD47, PSMD6, FLII,
TMED3, DNAJB9, KDM5B, BCAP31, TMED10, LDLR, DHCR7, VMP1, SCGB1D1, PPIC, RAD23B, RPS26, NDUFB4, NELFCD, SPTSSB, ITM2B, FEM1B, PNPT1, TRAM1, MYO1B, TMSB10, THBS1, NAA50, CD164, CMPK2,
NUFIP2, DDX60L, UBC, NHERF1, HSPB8, STARD10, REEP5, SLC25A21, TDRD7, TM9SF2, XAF1, ARF4, ZC3HAV1, OASL, EHD1, NRBP1, ADIPOR2, TMED9, RPLP2, L1CAM, STAT1, JPT1, KITLG, CYB561, PDIA6,
SFXN1, ANXA2, SMARCD2, RRBP1, CTSA, G6PD, TMED2, MRFAP1, GOLPH3, SCARB2, PCBP1, SET, TRPS1, ADAR, HNRNPU, BAMBI, ST3GAL1, TMEM150C, TM9SF1, TACC2, SH3BP5, NECTIN2, PPIA, AGRN, RASSF8,
OAS3, EIF3B, BST2, SLC6A14, LDOC1, PLEKHF2, RPS27, IFITM3, DERL1, POLR1G, DSTN, MAL2, AGR2, ELOVL5, DDX3X, KPNB1, KYNU, BZW1, RIGI, YWHAZ, HERC6, TPD52, ITGB1, PDIA4, PLK2,
RNASE12, KCNK2, CLPTM1L, TPM3, SQSTM1, PARP14, HMGCR, LRATD2, PPP2CA, LAMP1, ACTN1, MORF4L2, CCDC47, IFI44, RPL15, TRIM16, RPL41, SHISA5, RMRP, TXNIP, ATP6V0D1, MYLIP, HEATR6, MYL12B, NMD3,
PTP4A1, PTGES3, TRIM25, EIF1, PSMA6, IFIT3, PSME2, PLSCR1, PSMA3, LY6E, PML, GNA13, SSR4, CANX, PPM1D, TM9SF3, XRCC5, UBE2L6, HLA-B, MYL12A, FLNA, LGALS3BP, HSPA9, RBCK1, ATP6AP1,
PAPSS2, IFI27, NAPSA, ACSL3, HSPA4, UBE2D3, RNF114, ACTB, KPNA2, EFR3A, NRAS, SERPINA5, DDOST, ATIC, NUCLEOLIN, WWP1, ADRM1, CASP7, STAT3, LMAN2, MT-ND2, HLA-E, CD9, TRIM14, ABCG2,
PARP10, ISG15, TXNRD1, DDX24, WASHC5, USP18, DLG5, PPP1R15B, SLC22A5, S100A10, LAP3, PDCD4, RAP2C, UBB, CD59, TMSB4X, IFIT2, PSMC2, SEC24D, IRF9, TFF1, EIF4A1, INSIG1, RPS29, IDI1,
IRF7, SYPL1, ENTPD6, KRT18, ITGA3, H1-0, MOV10, PSME1, QSOX1, PKM, RPS19, LRRC59, SPATS2L, SEC16A, HSP90B1, IFIH1, CLDN7, YWHAG, SUCO, HLA-A, ATP9A, HELZ2, MORF4L1, SCCPDH, IFI44L,
SMG7, PIK3R3, DTX3L, RBM8A, NRP1, SNX5, NOMO3, RAB10, SOX4, TRANK1, SP100, IFIT1, GNAS, TBC1D9, PSMA5, B2M, ECE1, SQLE, TRIM56, IFITM1, PLOD2, XRCC6, CSDE1, BASP1, SLC3A2,
GARS1, ATP2A2, RPL28, GPRC5A, PARP9, SYNPO2, TOP1, NUCB2, ATP6V1G1, EIF6, SEMA3C, PRDX1, CYP1B1, GFPT1, CLIC1, SP110, ERAP1, SAMHD1, PARD6B, EPCAM, DDX60, NPM1, CTSD, RPN2, UBE2V1,
RHOB, CLTC, OAS1, NAMPT, NQO1, CD63, PPA1, COX6C, LDHA, TNRC6A, S100A11, VDAC1, PDIA3, DNAJA1, FTL, ARPC3, PGAM4, NMI, OAZ1, ATP5F1E, KARS1, JAK1, HM13, UBL3, HNRNPD,
GRINA, APBB2, RTN4, ALDOA, TUBB2A, CDV3, TRIP12, DYNC1H1, MCFD2, CHMP5, STT3B, PARP12, ACTG1, HYOU1, NME1-NME2, TAPBP, CACNG4, ST8SIA4, ZNFX1
